Organism: Homo sapiens
Source: Harmonizome dataset Tahoe Therapeutics Tahoe 100M Perturbation Atlas
Set type: drug perturbation
Association: gene-drug perturbation associations by differential expression of gene following drug perturbation
Measurement: gene expression by RNA-seq

Increased expression (100):
SMAD3 SPTBN1 PLEC NAV2 TRIO ANXA2 GRB10 ABTB2 FLNB FLNA TNIP1 KIRREL3 LOC112694756 CRIM1 DGKD PTPRJ FTH1 SHB ARHGAP26 ITGB1 HELZ HSPA8 EEF2 FMNL2 MYH9
ACTN4 MCL1 DYNC1H1 NDRG1 AHNAK USP3 EEF1A1 HSP90AB1 FAM107B WDR43 MACF1 TM4SF1 SOD2 CORO1C IGF1R PGK1 AKT3 CTBP2 KLF7 GNPDA1 ANKRD33B KRT18 SPAG9 HNRNPA2B1 ANKRD11
SERPINE1 MYOF SLC6A6 THSD4 EIF4H CLTC DENND1A GPRC5A TUBB SRRM2 MAP2K1 HNRNPA1 NPM1 WDR45B SAMD4A NUP58 RASA2 SLC4A7 PCSK5 DSCAM FNDC3B SEPTIN9 PPP1R15B MATR3 CDK5RAP2
HIVEP2 TOP1 DDX5 SLC41A2 MINK1 DENND4A AFDN KDM3A UBA2 IPO7 USP9X CMIP TNFAIP2 TBC1D22A NBAS NF1 NEK6 LCOR SEMA4B STAT1 KRT7 SLC2A3 HDLBP CHD1 CA8

Decreased expression (100):
- AKAP12 (A-kinase anchoring protein 12)
- TMSB10 (thymosin beta 10)
- GAPDH (glyceraldehyde-3-phosphate dehydrogenase)
- IGFBP3 (insulin like growth factor binding protein 3)
- VIM (vimentin)
- MT2A (metallothionein 2A)
- PTMA (prothymosin alpha)
- IGFBP4 (insulin like growth factor binding protein 4)
- RPS6 (ribosomal protein S6)
- RPS19 (ribosomal protein S19)
- FTL (ferritin light chain)
- HSP90B1 (heat shock protein 90 beta family member 1)
- ZFP36L1 (ZFP36 like 1 zinc finger CCCH-type)
- EIF1 (eukaryotic translation initiation factor 1)
- MT1X (metallothionein 1X)
- EHBP1 (EH domain binding protein 1)
- PAPPA (pappalysin 1)
- PDE4D (phosphodiesterase 4D)
- PHLDB2 (pleckstrin homology like domain family B member 2)
- TANC2 (tetratricopeptide repeat, ankyrin repeat and coiled-coil containing 2)
- CD55 (CD55 molecule (Cromer blood group))
- RPL23 (ribosomal protein L23)
- MYADM (myeloid associated differentiation marker)
- PITPNC1 (phosphatidylinositol transfer protein cytoplasmic 1)
- ATP1B1 (ATPase Na+/K+ transporting subunit beta 1)
- UACA (uveal autoantigen with coiled-coil domains and ankyrin repeats)
- AUTS2 (activator of transcription and developmental regulator AUTS2)
- NR3C1 (nuclear receptor subfamily 3 group C member 1)
- CSGALNACT1 (chondroitin sulfate N-acetylgalactosaminyltransferase 1)
- EXT1 (exostosin glycosyltransferase 1)
- BASP1 (brain abundant membrane attached signal protein 1)
- CYP24A1 (cytochrome P450 family 24 subfamily A member 1)
- VCL (vinculin)
- PFN1 (profilin 1)
- LRRFIP1 (LRR binding FLII interacting protein 1)
- BPTF (bromodomain PHD finger transcription factor)
- CA12 (carbonic anhydrase 12)
- DOCK5 (dedicator of cytokinesis 5)
- PARD3 (par-3 family cell polarity regulator)
- ZBTB20 (zinc finger and BTB domain containing 20)
- SP100 (SP100 nuclear body protein)
- CDC42BPA (CDC42 binding protein kinase alpha)
- RPL35A (ribosomal protein L35a)
- STC1 (stanniocalcin 1)
- RPS8 (ribosomal protein S8)
- SEPTIN7 (septin 7)
- KRT81 (keratin 81)
- BICC1 (BicC family RNA binding protein 1)
- TFPI (tissue factor pathway inhibitor)
- RPL31 (ribosomal protein L31)
- RPL12 (ribosomal protein L12)
- CEMIP (cell migration inducing hyaluronidase 1)
- NRP1 (neuropilin 1)
- MYO1E (myosin IE)
- EGFR (epidermal growth factor receptor)
- AP3B1 (adaptor related protein complex 3 subunit beta 1)
- RDX (radixin)
- TPT1 (tumor protein, translationally-controlled 1)
- ATP2B1 (ATPase plasma membrane Ca2+ transporting 1)
- EFNA5 (ephrin A5)
- MAML3 (mastermind like transcriptional coactivator 3)
- IFI6 (interferon alpha inducible protein 6)
- ASTN2 (astrotactin 2)
- KANK1 (KN motif and ankyrin repeat domains 1)
- PRRC2C (proline rich coiled-coil 2C)
- OSMR (oncostatin M receptor)
- EGR1 (early growth response 1)
- PTGR1 (prostaglandin reductase 1)
- TPM4 (tropomyosin 4)
- RPL32 (ribosomal protein L32)
- UQCRB (ubiquinol-cytochrome c reductase binding protein)
- DUSP16 (dual specificity phosphatase 16)
- PKM (pyruvate kinase M1/2)
- RPS13 (ribosomal protein S13)
- B2M (beta-2-microglobulin)
- PPFIBP1 (PPFIB scaffold protein 1)
- CALM1 (calmodulin 1)
- RPLP2 (ribosomal protein lateral stalk subunit P2)
- EIF2AK2 (eukaryotic translation initiation factor 2 alpha kinase 2)
- RPS11 (ribosomal protein S11)
- ITGA2 (integrin subunit alpha 2)
- LMO7 (LIM domain 7)
- ZSWIM6 (zinc finger SWIM-type containing 6)
- AKR1C2 (aldo-keto reductase family 1 member C2)
- EPS8 (EGFR pathway substrate 8, signaling adaptor)
- PBX1 (PBX homeobox 1)
- RPS14 (ribosomal protein S14)
- COXFA4L3 (cytochrome c oxidase associated subunit FA4L3)
- NUCKS1 (nuclear casein kinase and cyclin dependent kinase substrate 1)
- HM13 (histocompatibility minor 13)
- S100A6 (S100 calcium binding protein A6)
- NSMCE2 (NSE2 SUMO ligase component of SMC5/6 complex)
- NT5C2 (5'-nucleotidase, cytosolic II)
- CP (ceruloplasmin)
- GPC6 (glypican 6)
- S100A11 (S100 calcium binding protein A11)
- RPS25 (ribosomal protein S25)
- LIMCH1 (LIM and calponin homology domains 1)
- IGFBP1 (insulin like growth factor binding protein 1)
- FBXO11 (F-box protein 11)

Set: Phenytoin (sodium)_A549
Phenytoin (sodium) perturbation in A549 cell line (Tahoe Therapeutics)
